# CRCGN017_MCF10A.TP53.M_24H:A10

Organism: Homo sapiens
Source: Harmonizome dataset Carcinogenome Chemical Perturbation Carcinogenicity Signatures
Set type: small molecule perturbation
Association: gene-small molecule perturbation associations by differential expression of gene following small molecule perturbation
Measurement: gene expression by L1000 assay

2,3',4,4'-tetrachloro-1,1'-biphenyl 102.01 um perturbation at 24 h in MCF10A.TP53.M (Carcinogenome)

Increased expression (33):
- AGR2 (anterior gradient 2, protein disulphide isomerase family member)
- DNAJB2 (DnaJ heat shock protein family (Hsp40) member B2)
- CASP2 (caspase 2)
- NDUFA10 (NADH:ubiquinone oxidoreductase subunit A10)
- MAMLD1 (mastermind like domain containing 1)
- KIF5C (kinesin family member 5C)
- SNAP25 (synaptosome associated protein 25)
- BMS1 (BMS1 ribosome biogenesis factor)
- WFS1 (wolframin ER transmembrane glycoprotein)
- DENND2D (DENN domain containing 2D)
- NEFM (neurofilament medium chain)
- KDM5A (lysine demethylase 5A)
- RPH3A (rabphilin 3A)
- PLSCR3 (phospholipid scramblase 3)
- SSR3 (signal sequence receptor subunit 3)
- MTA2 (metastasis associated 1 family member 2)
- INPP4B (inositol polyphosphate-4-phosphatase type II B)
- CDK2AP1 (cyclin dependent kinase 2 associated protein 1)
- LCP2 (lymphocyte cytosolic protein 2)
- GABRG2 (gamma-aminobutyric acid type A receptor subunit gamma2)
- VPS45 (vacuolar protein sorting 45 homolog)
- ITPA (inosine triphosphatase)
- PARN (poly(A)-specific ribonuclease)
- TNK1 (tyrosine kinase non receptor 1)
- FXYD6-FXYD2 (FXYD6-FXYD2 readthrough)
- ATP1A3 (ATPase Na+/K+ transporting subunit alpha 3)
- CTNNB1 (catenin beta 1)
- PADI1 (peptidyl arginine deiminase 1)
- ARMCX6 (armadillo repeat containing X-linked 6)
- C1S (complement C1s)
- MMP1 (matrix metallopeptidase 1)
- KCNS1 (potassium voltage-gated channel modifier subfamily S member 1)
- SYT2 (synaptotagmin 2)

Decreased expression (43):
- HMG20B (high mobility group 20B)
- GDF15 (growth differentiation factor 15)
- TXNDC9 (thioredoxin domain containing 9)
- HSPA8 (heat shock protein family A (Hsp70) member 8)
- IFRD2 (interferon related developmental regulator 2)
- PRPF4 (pre-mRNA splicing tri-snRNP complex factor PRPF4)
- TMEM115 (transmembrane protein 115)
- TUBB6 (tubulin beta 6 class V)
- APEH (acylaminoacyl-peptide hydrolase)
- KRT14 (keratin 14)
- NCLN (nicalin)
- MATK (megakaryocyte-associated tyrosine kinase)
- VDAC1 (voltage dependent anion channel 1)
- GOLT1B (golgi transport 1B)
- MAGI1 (membrane associated guanylate kinase, WW and PDZ domain containing 1)
- TUBA4A (tubulin alpha 4a)
- CYB561D2 (cytochrome b561 family member D2)
- ROBO1 (roundabout guidance receptor 1)
- APEX2 (apurinic/apyrimidinic endodeoxyribonuclease 2)
- SLC31A1 (solute carrier family 31 member 1)
- AUP1 (AUP1 lipid droplet regulating VLDL assembly factor)
- PRCP (prolylcarboxypeptidase)
- SGK1 (serum/glucocorticoid regulated kinase 1)
- ANXA1 (annexin A1)
- RNF123 (ring finger protein 123)
- BASP1 (brain abundant membrane attached signal protein 1)
- BMP6 (bone morphogenetic protein 6)
- ACY1 (aminoacylase 1)
- LMAN2L (lectin, mannose binding 2 like)
- RNF19A (ring finger protein 19A, RBR E3 ubiquitin protein ligase)
- TUSC2 (tumor suppressor 2, mitochondrial calcium regulator)
- LAMP3 (lysosome associated membrane protein 3)
- VAC14 (VAC14 component of PIKFYVE complex)
- OXCT1 (3-oxoacid CoA-transferase 1)
- BET1L (Bet1 golgi vesicular membrane trafficking protein like)
- SLC25A28 (solute carrier family 25 member 28)
- MLH1 (mutL homolog 1)
- TBC1D13 (TBC1 domain family member 13)
- NAA10 (N-alpha-acetyltransferase 10, NatA catalytic subunit)
- MFSD12 (major facilitator superfamily domain containing 12)
- ACTR1B (actin related protein 1B)
- MN1 (MN1 proto-oncogene, transcriptional regulator)
- ATG2A (autophagy related 2A)
